Organism: Homo sapiens
Source: Enrichr library Sciplex Drug Perturbation Signatures 2025
Set type: genes differentially expressed after treatment with a drug or compound
Resource: https://jaspar.elixir.no/

Up-regulated or higher (499):
USP34, UBB, RILPL2, SPIRE1, ZBTB40, CWF19L2, ATP1B3, ELP4, RECQL, AFDN, CCT5, EIF3K, GATAD2B, IWS1, ENPP3, ATP2B1, ATP11B, NOL9, WDR59, AAK1, CHAF1A, CHCHD3, BAG6, TADA3, SAMSN1,
SLC25A25, SECISBP2L, PRDM10, NFATC2IP, TCF3, TAFA2, RPAP2, UBAP2, FBXW11, OXCT1, NF1, SOS2, CD58, TULP4, HERC4, FNIP1, LNX1, GPATCH8, UBE2L3, CLEC16A, PDZD8, ADH5, COMMD1, DDX46, LONP2,
TP63, RIOK3, USP40, WDFY2, ATP11A, FBXL20, ZDHHC14, EVI5, PPP4R3B, MARF1, NCAM2, DENND4C, TBK1, FAM117A, ST3GAL2, LARP1, PRKRIP1, SNRNP70, RSL24D1, ARID1B, MPHOSPH9, ACER3, SMG1, MTG2, RNF145,
ENSA, POLN, MASTL, NUP98, ESR2, CAPZA2, UFD1, PNKP, MBNL2, SNX14, MYO9B, RPS27A, MICAL3, RPS24, DCP1A, ADARB1, NSMCE2, GPBP1, ATP2A1, CLPX, WDR43, AOPEP, RBM6, ADNP, CLOCK,
RHOBTB3, GRIN2D, SMAD6, SAP130, EEF2K, DYM, BRD7, CLTA, PTEN, NOL10, UBAP1, KEAP1, GMPS, DLG1, ZNF251, PPP3CC, CREB3L2, GMCL1, PUM2, FRYL, ST8SIA6, LEPROT, YME1L1, NCOA1, ZC3HAV1,
EPN2, TBC1D9B, CAAP1, NDUFC2, ARMC8, CFAP20DC, EWSR1, VEPH1, TAF3, SMARCC1, VDAC1, DAND5, TOP1, FOXO3, KDM5A, IFRD1, YWHAZ, TJP1, MON2, WNK1, FOXK2, DENND5A, ANKLE2, ZFAND6, FBXO11,
CREB5, KIAA1958, CALR, SPATS2, SBNO1, RPL38, CTSB, SMC4, KDM1B, FNBP4, KIF1B, CCDC66, CCT7, PIP5K1A, ZNF644, ARL6IP1, USP8, TEX15, NUP153, PPP6R3, USP49, PSME3IP1, TENM1, MICU1, CFAP251,
PRKCA, EIF6, HSDL2, PCSK6, RNF157, HNRNPC, PRKAR1B, DDI2, CCDC62, RAP1B, FAF1, WNT5B, CHST11, PTP4A2, TGFBR3, NUFIP2, PPP2R2A, QKI, NUMB, GAB2, SLC2A1, RAD54L, MCPH1, SPOPL, KCNH5,
LBR, ILF3, DDX52, DDB1, TMOD3, PIGS, SLC25A21, INTS7, CHPT1, AMBRA1, ATG5, SESN1, HBA2, SFPQ, ARID4B, MRRF, STON2, PRKACB, PHF21A, NASP, CAB39, RBM10, DOCK8, MTHFD2L, P4HA1,
MYO18B, CDH12, ARHGAP21, RAB10, TAF12, RNF216, HADHA, MYO18A, NOL11, THEM4, RPL19, MAST2, POLR1A, POLK, PSMD5, LRRC61, MARCHF3, TAX1BP1, FNBP1, CHD1, SND1, MAD1L1, CCDC12, UBE3C, PANK2,
PI4KA, JMJD1C, RHD, PDLIM5, RABGAP1L, PAXIP1, MIER1, CA8, EXOC6, RERG, GALNT10, UBXN7, NUP35, BCAT1, GGNBP2, MARK3, HYCC1, TFDP2, FARSA, BSG, ZNF789, SMURF2, ABCC5, BRAF, LSM14A,
CALN1, ZMYM5, TGFB1, SREBF2, SCAP, DMXL2, BNIP3L, TRIM33, IGF2BP3, HBE1, OLA1, SUPT3H, BRCA1, RARS1, ASAP1, DAAM1, MAPRE2, RERE, TYW1B, COG5, SRPK1, CNOT7, RALA, BAG2, TNRC6B,
MAN1A1, RPS6KC1, INTS6, MOB3B, ABL2, HPRT1, TBCE, CAPN15, NPM1, PARD3B, IGF1, HNRNPD, UBR5, TNFAIP8, KDM6A, RBM39, RANBP10, RPL14, OSBPL8, SYMPK, DYNC1LI1, CYP20A1, CCDC88A, BAZ2A, NGLY1,
OGFOD1, MED15, PLAGL1, RPS11, RB1CC1, ZRANB3, SERPINA2, ARIH1, CEP350, EIF4E, DPY19L4, ZMYM4, ELF2, KIF13A, RNF2, HEATR5B, PITPNA, KMT2A, RCOR3, ABHD5, HS2ST1, NIPBL, ENOX2, EGLN3, PRR14L,
ARID2, CLSTN1, CMPK1, POLA1, CMIP, PPM1G, DDX56, BMPR1A, NR2C2, ZNF107, UPF3B, CLIC1, STX18, ZNF326, FAM13B, HM13, ACYP2, CENPU, GLYR1, CENPN, RTN4, DSCAM, TCF7L2, TFRC, FKBP15,
TMEM184C, FLOT1, SFTPA2, UBE2H, PABPC1, RHAG, PDCD6IP, KIDINS220, TMEM120B, SSH2, FAM76A, XPO4, SP3, SLCO2B1, GNAI3, RAB28, PRPF40A, MED13L, PKM, MORC3, DLGAP3, MFGE8, PPP4R1, CUL4A, USP48,
NR6A1, GPBP1L1, TAF15, HBG1, CCNY, RAB11FIP1, BMPR2, ZNF562, SLC9A1, ERP44, HYCC2, LAPTM4B, MCF2L2, ASPH, FCHSD2, N4BP2L2, TRA2A, SIK3, ASCC1, IREB2, ZCCHC7, NFIA, SLC25A3, RANBP2, MSH2,
MXD1, MRTFA, AK1, CDK19, RNF4, SQSTM1, AATF, PREPL, ARHGEF2, ANK3, RBSN, AHI1, UTRN, RAP1GDS1, ZNF638, HBG2, ASPM, KIAA1191, SYNGAP1, ATAD2, DTL, RPS28, MRPS35, ASCC3, IKZF4,
ADAMTS6, CCAR1, FAM222B, GALNT2, PHLPP1, SMARCA4, KDM4C, OCIAD1, SAMD4B, WDR33, SEC31A, ETF1, VDAC2, TMEM41B, LMNA, IPO9, XPO6, KDM5B, SSBP3, ZMPSTE24, MND1, XPO1, RPTOR, RBM15, EPB41,
TNRC6A, CSPP1, GNL2, SEC22C, CNOT2, DHX38, ABL1, USP15, N4BP1, ACTR3C, EXOC2, SDHB, EXOC1, MAML2, HECTD4, ANKRD28, KATNA1, MAP3K4, SORCS1, PRIM2, CPEB4, RSU1, PUS7, NT5C3A

Down-regulated or lower (499):
AAGAB, ABHD18, ACACA, ACBD3, ACIN1, ACSS2, ACTN4, ACTR3, ADAMTS3, ADD3, ADGRB3, ADGRV1, AFG3L2, AFMID, AGPAT3, AIG1, AKAP10, AKAP11, AKAP9, AKIRIN1, AKIRIN2, ALDH1A2, ANKRD11, ANKRD13C, ANP32B,
ANTXR2, ANXA7, AP2A1, APBA2, APOBEC3C, APOC1, ARHGAP11B, ARHGAP17, ARHGAP6, ARL15, ATF7IP2, ATP13A3, ATP2A3, ATP5MF, ATP6V0A1, ATP6V0E1, ATXN2, AUNIP, AVL9, BCAS3, BCL7C, BCOR, BIRC6, BLM, BLTP3A,
BLVRA, BMP2K, BRI3BP, BRIP1, BRK1, BRWD1, BTRC, CAPN7, CAPRIN1, CARD11, CASS4, CBFA2T2, CBFA2T3, CBX1, CCDC137, CCDC47, CCDC57, CCM2, CCND3, CCNI, CCSER2, CD44, CD46, CDC42BPA, CDC42SE2,
CDCP1, CDK4, CDK6, CDK8, CDKAL1, CELF2, CENPC, CEP104, CEP83, CEP85L, CERS6, CFAP299, CFLAR, CLASP2, CLCN3, CLIC4, CLIP1, CMBL, CNKSR3, CNTNAP2, COMMD10, COP1, CORO2A, COX8A, CRPPA,
CRTC3, CTDSPL, CTDSPL2, CTNNB1, CUL3, CUX1, DAPK1, DCAF10, DCAF7, DCHS2, DCTN4, DENND1A, DGCR2, DHCR24, DHX36, DIAPH1, DIP2B, DLK1, DMTF1, DNM2, DOCK11, DSG2, DTNBP1, DUSP16, DYNC1H1,
DYNC2I1, ECE1, EEF2, EEIG2, EGLN1, EHMT1, EIF3H, EIF3I, EIF3M, EIF4B, EIF4G3, ENO1, ERCC8, ERI3, ESR1, ESYT1, EVL, EXOC4, EZH2, FANCA, FARS2, FBXL13, FBXL2, FBXO22, FGF13,
FGGY, FLNA, FLT1, FNDC3B, FOXN2, FXYD5, G3BP1, GABRG3, GALNT5, GALNTL6, GAPDH, GBE1, GCLC, GCLM, GDI2, GFOD1, GFPT1, GLG1, GLO1, GMPR, GNA13, GNAQ, GNPTAB, GOLM2, GPC5,
GPHN, GSR, H3-3B, HERC1, HIF1A, HIP1, HIPK2, HIVEP1, HMBOX1, HMGA1, HMGCR, HNRNPA2B1, HNRNPF, HNRNPU, HNRNPUL1, HP1BP3, HSP90AA1, HSP90AB1, HSP90B1, HSPA5, HSPA9, IDH2, IGF2BP2, IMMP2L, INO80,
INTS1, IQCB1, IQGAP1, ITFG1, ITPR1, JUP, KAZN, KCNQ5, KCTD11, KDELR1, KDM4B, KIF18B, KIF20B, KIF21A, KIF2A, KPNB1, KRT8, KTN1, LARP4B, LARS2, LDLR, LDLRAD3, LIMA1, LIMK1, LPIN2,
LRBA, LRIF1, LTBP4, LYN, MACF1, MAP2K5, MAP3K2, MAP3K20, MAP3K3, MAP3K5, MAP4K3, MARCHF6, MARCHF8, MARK4, MAST4, MBD4, MBNL1, MBOAT7, MECP2, MEF2C, MEIOB, MEIS2, METTL8, MIA3, MKI67,
MLXIP, MMS22L, MPHOSPH10, MRPL48, MRPS18B, MSI2, MTCH2, MTHFR, MTPN, MUSK, MVD, MYO3B, MZT2A, NALF1, NCALD, NCAPD2, NCBP1, NCOA4, NEDD4L, NEMP1, NFE2L2, NPLOC4, NRDC, NUDT3, NUP210,
ORC3, OSBP, OXNAD1, P3H1, P4HB, PAFAH1B2, PARD3, PARK7, PDE8A, PHACTR2, PHACTR4, PHC3, PHKB, PIAS1, PIF1, PIP5K1B, PKP4, PLCD1, PLCL1, PLOD1, PNKD, PNPT1, POLR2J3, POTEF, PPARD,
PPARGC1B, PPFIA1, PPIB, PPM1E, PPM1F, PPP1R12A, PPP1R21, PPP2R5A, PPP2R5C, PPP3CA, PRDX1, PRELID2, PRKAR2B, PRKCB, PRKCSH, PRKD3, PRMT2, PRNP, PROS1, PRPF38B, PRRC2A, PRRC2B, PSMA4, PSMD2, PSMD3,
PSME4, PTH2R, PTK2, PTPN2, PTPN4, PTPRS, PUM3, QPCTL, QSER1, R3HDM2, RAB27A, RAB27B, RAB3GAP2, RABEP1, RAD21, RANBP1, RAP1A, RBBP4, RBBP7, RBM19, RBM3, RBMX, RCOR1, RDX, REEP3,
RETREG3, RHEB, RILPL1, RLF, RNASE1, RNF138, RORA, RPL18, RPL22, RPL28, RPL7A, RPL8, RPL9, RPLP1, RPS15, RPS16, RPS18, RPS2, RPS3, RPS4X, RPS6KA5, RPS8, RPSA, RYR1, S100PBP,
SAFB, SBF2, SCAF11, SCFD2, SEC24D, SEH1L, SERBP1, SERF2, SET, SETD5, SFMBT2, SFT2D1, SGMS1, SGO1, SH2B3, SKP1, SLC10A7, SLC13A3, SLC20A1, SLC20A2, SLC25A23, SLC2A3, SLC35F5, SLC38A1, SLC44A5,
SLC6A6, SLC6A8, SLC7A1, SMARCC2, SMCHD1, SMIM8, SNAP29, SNX13, SNX4, SNX5, SNX9, SON, SOS1, SOX6, SPIDR, SPNS1, SPTBN2, SRRM2, SSR3, ST6GAL1, STAG2, STARD7, STAT5A, STAT5B, STIM1,
STK24, STXBP5, SUMF1, TACC1, TACC3, TANC2, TANGO6, TAOK3, TASOR2, TBL1X, TCF12, TEAD1, TFAM, TGOLN2, TIMM44, TIMP1, TLK1, TLN1, TMC6, TMCC1, TMEM135, TOMM20, TOP2A, TP53BP1, TPR,
TPX2, TRRAP, TSG101, TTC17, TTC7B, TTL, TUBB, TXNL4A, UBE2K, UBE4A, UBL4A, UBR1, UBR4, UGGT1, UNC13B, UNC13D, USP14, USP32, USP45, VARS1, VASP, VCL, VKORC1L1, VMP1, VOPP1,
VPS13A, VPS13B, VPS13D, VPS29, VPS35, VPS72, VWDE, WASHC5, WRN, WWOX, XIAP, XRN2, YARS1, YES1, YWHAG, ZFPM2, ZFYVE28, ZMYND8, ZNF215, ZNF217, ZNF280B, ZNF652, ZRANB2, ZYG11B

Set: K562 2-METHOXYESTRADIOL 1ΜM 24H
